Gene set: HIPK2
Species: Homo sapiens
Database: Harmonizome dataset LINCS L1000 CMAP CRISPR Knockout Consensus Signatures
Description: homeodomain interacting protein kinase 2. This gene encodes a conserved serine/threonine kinase that is a member of the homeodomain-interacting protein kinase family. The encoded protein interacts with homeodomain transcription factors and many other transcription factors such as p53, and can function as both a corepressor and a coactivator depending on the transcription factor and its subcellular localization. Multiple transcript variants encoding different isoforms have been found for this gene. [provided by RefSeq, Nov 2011] (NCBI Entrez Gene Database, 28996)
Link: https://ncbi.nlm.nih.gov/gene/28996
Set type: gene perturbation
Association: gene-gene associations by differential expression of gene A following perturbation of gene B
Measurement: gene expression by L1000 assay

Increased expression (249):
KRT14, CCN2, KRT15, POU2AF1, CXCL14, KRT5, MT1X, MMP12, COL2A1, CMAHP, BGN, ADM, HSPA1A, H2BC12, LSM5, MUC5B, MZB1, DNAJB6, H2AC6, MNAT1, TXNDC9, CEACAM5, PSMB8, MT1H, MT1G,
SYNE3, CD52, CRABP1, CEACAM1, SERPINE2, INHBA, MT1HL1, POLR2D, IKBKE, CXADR, EPCAM, RFC5, SPINT2, PSMD10, SORBS2, H2BC5, CD9, EPS8L2, ISG20, PDCD4, CD3D, CD200, CXCL13, EPB41L4B, SMCO4,
THBS2, FERMT1, SERPINB5, HTATIP2, SOX10, CD27, CXCL9, PERP, CHPT1, KLF4, KRT16, DSP, CCL19, ASS1, PROM1, ACTA2, EFNA1, WFDC1, AKR1C2, CRYAB, ALDH1A1, CDKN1A, IFITM1, AMH, AQP3,
COCH, CDH1, RGS10, DYNLL1, FABP1, TPD52L1, PLAAT3, TAGLN, ARHGDIB, PRELP, KRT17, PHLDA2, AKR1C1, CAVIN3, FRZB, F3, MFGE8, EFHD1, GPNMB, SLC26A2, ARMCX6, TSPAN1, NDRG1, A2M, ITGA6,
DMAC2L, CHKB, COMP, ID1, GSTZ1, KLF6, CKS2, MGP, NAT1, GRB14, XPO7, MYH11, MAP7, SS18, MEF2C, QPCT, AEBP1, HSPA6, MRPL18, SIRT3, SLC31A2, ELF5, MCAM, AKR1C3, CA12,
TGFBR2, PRDX1, SAT1, CXCL12, H1-2, BTG1, H2BC9, SLC27A2, IRF6, ARMCX2, CRIP1, AKIRIN1, MED6, LEFTY1, LAMC2, NRIP3, CYB5R2, CTNNAL1, MT2A, MAL, U2AF1, PSAP, LCK, DENND1B, DNASE1L3,
SFRP4, HOOK2, CTSD, GLYAT, FN1, TFF3, SLC35A3, SERPINF1, SOSTDC1, GNPTAB, VIM, MT1F, DDB2, ABHD17B, XRCC4, APOD, NANS, SGK1, BAMBI, TAP1, COL9A3, DNTT, FABP5, HOXD1, CFAP20,
SGPP1, RAB21, FGFR1, CX3CL1, MRPS18B, NEDD9, GLRX3, RPP38, KRT20, HS2ST1, DLK1, GALNT3, LUM, CDKN1C, MYB, NPC2, MYO1D, ACP5, NKX3-1, LY96, TMEM140, SUPT3H, PSMB3, MICB, CSTB,
SDF2, TOB1, NOX1, ACAA2, DDT, LBH, TUBB2A, ID3, TXN, COBLL1, GMFG, MLH1, OCA2, JCHAIN, LSM8, TALDO1, PKP3, CGA, COL15A1, SIX1, CEACAM7, CLEC2B, SNRPF, CRLF1, IRF4,
RBM3, SMAD7, CALML3, ATG4A, ZG16, CD55, NDUFB7, CIAO3, TMEM243, TCIM, CDKN2A, CALML4, MAN1A1, SUGCT, C11orf58, CD2, ENPP1, TFF1, RPS27L, ASPN, SERINC5, HOXC6, CD8A, SLC44A4

Decreased expression (250):
GATM, ITGAM, HMGCS1, MEIS1, PBX1, IGF2BP3, MEIS2, RTN2, FIS1, SHOX2, RNASE2, CX3CR1, LYPD1, NR2F1, B4GALT5, SLC75A1, HOXB6, TRIB3, EREG, SMAD3, TBC1D9, AUTS2, GRIA2, SPRED2, MBOAT7,
ARID4A, DCK, LRIG1, MTCL1, PNMA2, COPS7A, MMD, GPM6A, PDZD2, MYRF, GSDME, SLC1A3, PITX3, PARP2, DNAJA3, GRB7, ENOPH1, CTBP1, PIGB, SPON2, IL1R1, HNMT, COLEC12, SOX11, OPN3,
PON2, RNASE1, STC2, MNDA, BEX1, SEMA3C, CLC, HOXB2, RAC1, FOXF1, KIF20A, TRIB2, PGC, LRRC17, ANXA3, CNTN1, APMAP, ZNF395, DEFA4, PLAT, SLC16A1, PLCB1, MANSC1, MS4A3, ABCC4,
MLF2, DMXL2, SLC24A3, FGR, COL4A5, NLGN4X, CAMTA1, BCAT2, PEA15, WT1, ATP2B4, PRKAR2B, BTBD3, TPBG, CTSG, TNIK, PAX6, REEP1, PDGFC, ANKRD10, CADPS2, S100A9, CNR1, SEZ6L2, CLGN,
TRIM9, TPM4, GAP43, CEACAM8, ACADVL, C2CD5, SNAP25, IRS2, STON1, SACS, TGFB1, IL18RAP, TNFAIP6, DYNLT1, TRIO, TARP, TWIST1, B3GALNT1, TMOD1, QKI, KLHL9, PLA2G4A, ALOX15B, LOC105375355, GFPT2,
CEACAM6, SLC16A4, PPP3CB, S100P, CDH11, RHOBTB1, RNF4, SYT11, WASF1, SELENOP, SH3GL2, MSX1, ELOVL5, BACE1, SUB1, PDGFD, SPARCL1, PEG3, ZFPM2, POGLUT2, MUC16, PHC2, ADAM10, APBA2, ANXA10,
GBA1LP, PLEK, AADAC, SLC5A6, ARNT2, RASSF2, S100A12, TNFRSF1A, RNASE3, ADAR, ASAP2, WLS, CTNND2, COQ2, RPIA, IRAK1, CLU, PAQR3, NEUROD1, MSRA, CFI, GFAP, ABCC3, GTF2H2B, EFNB3,
HPSE, ERBIN, CSRP3, TNNT1, ANXA4, NCKAP1, DPYD, APLP2, PLAGL1, ECT2, MGAM, ARID5B, ALOX5, ATP13A2, CORO2B, PCDH17, NIPSNAP2, HMGN1, PTN, MPPED2, CDK16, FABP7, LY6G6C, TACC3, RNPS1,
DHRS2, EMX2, EFHD2, PPBP, ENPP4, ADGRB3, RGL1, SNX10, PBK, TMED5, CRABP2, SORL1, F13A1, HCRT, BCHE, PFKM, RIN2, ZEB1, CDR2L, LAMP5, TMED7, EEF1A2, GAS7, MDK, G6PD,
ADGRL3, HUWE1, TSPAN5, FRY, GALNT10, ZSCAN31, HOXB7, SLC7A1, COMT, TCN1, PLXNB2, SLC35E2B, SEPHS2, DENND5A, ANPEP, PIGG, TSPAN15, DDX11, KANK2, CDK19, MT3, TCIRG1, LAPTM4B, CLIP2, SYT1
